Gene list: CRCGN011_HEPG2_24H:J04
Species: Homo sapiens
Database: Harmonizome dataset Carcinogenome Chemical Perturbation Carcinogenicity Signatures
Description: 2-oxo-1,1-dipropylhydrazine 2.66 um perturbation at 24 h in HEPG2 (Carcinogenome)
Set type: small molecule perturbation
Association: gene-small molecule perturbation associations by differential expression of gene following small molecule perturbation
Measurement: gene expression by L1000 assay

Increased expression (47):
NMU, MOK, BACE2, CSK, GSTZ1, HERC6, ADRB2, CXCR4, P4HTM, RRS1, PFKL, PRKCH, GATA3, TENT4A, SSBP2, WDR7, PMM2, EPHA3, TESK1, TTLL1, LMNB1, MMP2, KIFBP, PGRMC2, DCUN1D4,
CCNF, KIFC1, TRAPPC10, CRELD2, HPRT1, GATD3, GPATCH8, DDX42, SLBP, BCOR, ARL6IP1, RFNG, LOC122526780, CRTAP, PLA2G4A, IFNAR1, PWP2, RCL1, PTTG1IP, RAI14, MINDY3, WDR76

Decreased expression (28):
- CCNB2 (cyclin B2)
- HSD17B11 (hydroxysteroid 17-beta dehydrogenase 11)
- YTHDF1 (YTH N6-methyladenosine RNA binding protein F1)
- LDHD (lactate dehydrogenase D)
- FGFR4 (fibroblast growth factor receptor 4)
- HMGCS1 (3-hydroxy-3-methylglutaryl-CoA synthase 1)
- LOC124907782 (dual specificity protein phosphatase 22)
- SLC25A13 (solute carrier family 25 member 13)
- OXA1L (OXA1L mitochondrial inner membrane insertase)
- GNA11 (G protein subunit alpha 11)
- MVP (major vault protein)
- MRPL48 (mitochondrial ribosomal protein L48)
- NISCH (nischarin)
- TPCN1 (two pore segment channel 1)
- PRPF4 (pre-mRNA splicing tri-snRNP complex factor PRPF4)
- ITGB1BP1 (integrin subunit beta 1 binding protein 1)
- SPATA2 (spermatogenesis associated 2)
- RPS5 (ribosomal protein S5)
- TLCD3A (TLC domain containing 3A)
- TSPYL5 (TSPY like 5)
- ALDH1A1 (aldehyde dehydrogenase 1 family member A1)
- CADPS2 (calcium dependent secretion activator 2)
- GTF2E2 (general transcription factor IIE subunit 2)
- LIMS2 (LIM zinc finger domain containing 2)
- SENP2 (SUMO specific peptidase 2)
- HEATR1 (HEAT repeat containing 1)
- ATXN2 (ataxin 2)
- SPAG4 (sperm associated antigen 4)
